# 9-ING-41_NCI-H596

Organism: Homo sapiens
Source: Harmonizome dataset Tahoe Therapeutics Tahoe 100M Perturbation Atlas
Set type: drug perturbation
Association: gene-drug perturbation associations by differential expression of gene following drug perturbation
Measurement: gene expression by RNA-seq

9-ING-41 perturbation in NCI-H596 cell line (Tahoe Therapeutics)

Increased expression (100):
- STC1 (stanniocalcin 1)
- CD44 (CD44 molecule (IN blood group))
- ROBO2 (roundabout guidance receptor 2)
- AKAP12 (A-kinase anchoring protein 12)
- ITGA2 (integrin subunit alpha 2)
- TPT1 (tumor protein, translationally-controlled 1)
- IGF2 (insulin like growth factor 2)
- NALF1 (NALCN channel auxiliary factor 1)
- PLOD2 (procollagen-lysine,2-oxoglutarate 5-dioxygenase 2)
- INHBA (inhibin subunit beta A)
- PHF14 (PHD finger protein 14)
- MMAB (metabolism of cobalamin associated B)
- RPL37 (ribosomal protein L37)
- EGFR (epidermal growth factor receptor)
- VIM (vimentin)
- NFE2L2 (NFE2 like bZIP transcription factor 2)
- ALCAM (activated leukocyte cell adhesion molecule)
- KCNMA1 (potassium calcium-activated channel subfamily M alpha 1)
- ANKRD11 (ankyrin repeat domain 11)
- DGKH (diacylglycerol kinase eta)
- RAD51B (RAD51 paralog B)
- NFAT5 (nuclear factor of activated T cells 5)
- PRKCA (protein kinase C alpha)
- PDE3A (phosphodiesterase 3A)
- FN1 (fibronectin 1)
- ERC1 (ELKS/RAB6-interacting/CAST family member 1)
- HMGA2 (high mobility group AT-hook 2)
- MACF1 (microtubule actin crosslinking factor 1)
- MYO1E (myosin IE)
- TRIP12 (thyroid hormone receptor interactor 12)
- CDCP1 (CUB domain containing protein 1)
- PRKG1 (protein kinase cGMP-dependent 1)
- LMO7 (LIM domain 7)
- MKLN1 (muskelin 1)
- IGF1R (insulin like growth factor 1 receptor)
- SIPA1L3 (signal induced proliferation associated 1 like 3)
- RERE (arginine-glutamic acid dipeptide repeats)
- TRIO (trio Rho guanine nucleotide exchange factor)
- RABGEF1 (RAB guanine nucleotide exchange factor 1)
- AFF4 (ALF transcription elongation factor 4)
- LOC102724023 (glutamine amidotransferase class 1 domain containing 3B)
- SOD2 (superoxide dismutase 2)
- YWHAZ (tyrosine 3-monooxygenase/tryptophan 5-monooxygenase activation protein zeta)
- PPFIBP1 (PPFIB scaffold protein 1)
- ENO1 (enolase 1)
- NKD1 (NKD inhibitor of Wnt signaling pathway 1)
- RPLP1 (ribosomal protein lateral stalk subunit P1)
- FOXP1 (forkhead box P1)
- RASSF8 (Ras association domain family member 8)
- ZNF638 (zinc finger protein 638)
- GLIS3 (GLIS family zinc finger 3)
- JARID2 (jumonji and AT-rich interaction domain containing 2)
- PCBP2 (poly(rC) binding protein 2)
- AHNAK (AHNAK nucleoprotein)
- DSPP (dentin sialophosphoprotein)
- UTRN (utrophin)
- IMMP2L (inner mitochondrial membrane peptidase subunit 2)
- LAMC1 (laminin subunit gamma 1)
- HERC4 (HECT and RLD domain containing E3 ubiquitin protein ligase 4)
- CLIC4 (CLIC family member 4)
- SEPTIN9 (septin 9)
- HNRNPC (heterogeneous nuclear ribonucleoprotein C)
- FNDC3B (fibronectin type III domain containing 3B)
- KMT2C (lysine methyltransferase 2C)
- NF1 (neurofibromin 1)
- BMPR2 (bone morphogenetic protein receptor type 2)
- RPS19 (ribosomal protein S19)
- VPS13B (vacuolar protein sorting 13 homolog B)
- RPL5 (ribosomal protein L5)
- PRKN (parkin RBR E3 ubiquitin protein ligase)
- RPS13 (ribosomal protein S13)
- RSF1 (remodeling and spacing factor 1)
- ATXN1 (ataxin 1)
- TANC2 (tetratricopeptide repeat, ankyrin repeat and coiled-coil containing 2)
- BRIP1 (BRCA1 interacting DNA helicase 1)
- KHDRBS1 (KH RNA binding domain containing, signal transduction associated 1)
- INTS6 (integrator complex subunit 6)
- MYO10 (myosin X)
- RPL13A (ribosomal protein L13a)
- PITPNC1 (phosphatidylinositol transfer protein cytoplasmic 1)
- VCL (vinculin)
- MYO9A (myosin IXA)
- RAB7A (RAB7A, member RAS oncogene family)
- PDE8A (phosphodiesterase 8A)
- HP1BP3 (heterochromatin protein 1 binding protein 3)
- MT1X (metallothionein 1X)
- ASPH (aspartate beta-hydroxylase)
- LIMS1 (LIM zinc finger domain containing 1)
- XRCC5 (X-ray repair cross complementing 5)
- SMYD3 (SET and MYND domain containing 3)
- ITGAV (integrin subunit alpha V)
- MED13L (mediator complex subunit 13L)
- TTC3 (tetratricopeptide repeat domain 3)
- CHCHD2 (coiled-coil-helix-coiled-coil-helix domain containing 2)
- ATP13A3 (ATPase 13A3)
- RPS3 (ribosomal protein S3)
- GOLGB1 (golgin B1)
- CSNK1A1 (casein kinase 1 alpha 1)
- RPL34 (ribosomal protein L34)
- SETD2 (SET domain containing 2, histone lysine methyltransferase)

Decreased expression (100):
HSP90B1, PTMA, PDE10A, GAPDH, GPC6, FTL, TAX1BP1, ERO1A, ARB2A, NCOA3, WSB1, PDE4D, IGFBP3, UBR5, FAM13A, FTH1, ERC2, AKAP9, H3-3B, HOOK2, PTPN12, HSP90AA1, POTEF, PHLDA1, RBPJ,
SCD, DST, NAV2, TNKS, MARCHF6, RPL35A, NAMPT, RRAS2, P4HA1, UBE2D3, MATR3, CAMTA1, RPL19, HSPA5, EIF3H, RICTOR, NCOR1, ELL2, JMJD1C, SRRM2, MNAT1, EXT1, CDKAL1, HSP90AB1, EIF1,
S100A10, LRPPRC, HDAC9, WAC, SCFD1, ACTG1, HELZ, CD55, CMSS1, UBAP2, RPS14, SND1, NAP1L1, SERPINE2, FBXO11, P4HB, VMP1, NUP58, PDIA3, PHIP, RPS11, EEF2, MAP4K5, CNOT2, USP3,
RAI14, TPM4, HLA-B, CTBP2, SBF2, ZNF292, NDRG1, DSCAM, MAP1LC3B, RORA, GOLGA4, PSD3, TYW1, BIRC6, PPP2R5E, PGK1, OGA, EPS8, CCNI, ATP2B1, NACA, RBM39, ATP1A4, TPR, FNDC3A
